Gene set: GSE140441 2 V 0 TEMOZOLOMIDE HUMAN
Species: Homo sapiens
Database: Enrichr library RummaGEO DrugPerturbations 2025
Study: GSE140441
Set type: genes differentially expressed after treatment with a drug or compound
Resource: https://rummageo.com/

Up-regulated or higher (830):
RTL5 STON1-GTF2A1L RHOU KCNK9 HR B3GLCT CADPS COL6A3 ADGRL1 FAM8A1 BACE1 DUSP2 PCDHA8 ARHGEF12 ZFYVE26 ZC3H12A TG CD300LG SERINC1 RNASEH2A SLC25A12 LLGL1 NLRP1 CD81 PINK1
TNNI1 PCDHGB2 COA8 NCS1 PEBP4 ZNF654 UNC5B TUBB3 ZBTB46 CNRIP1 VMP1 HEATR5A CFAP221 PLPP1 SUMF2 NKX1-2 GALNT5 EML2 TLE3 ZFYVE1 KIAA0513 PPARD ATRX SERTAD3 SLC16A3
C1S PNPLA8 JKAMP MPPE1 FBXO2 SUSD6 MTERF2 CALML6 TNFSF18 GIPR FZD7 PLOD1 ATRNL1 THRA RTN1 NCEH1 MAP3K2 NACAD TRAF1 LYLDT1 ARHGEF17 TUBGCP6 SLFN5 BICRAL HEG1
CBX6 FRMD8 BFSP1 FRZB CYTH3 ACAN ARHGAP4 UBA7 RSPH3 TM6SF2 XPNPEP2 PRCD ACOT11 ECE1 PDLIM7 SYCP2 KCNIP3 PNPLA7 DLX3 MAP9 IGIP PNOC LGALS3BP PDZRN3 OVCH1
RIN2 RAMP3 VSIG10L2 ERRFI1 KIDINS220 GOLPH3 FRMD6 APOBEC3A_B NR1D1 PTPN1 CUX1 CLEC18A SPHK1 SEZ6L2 TPD52L2 TEP1 FBXO6 GPM6B GRAP2 KCTD15 C11orf52 IL1R1 GABARAPL1 CCDC80 CCNL2
DNASE2 CNPY4 CES3 SOCS6 VASN GRIP2 MADD WNT9A TMEM100 SLC6A6 KLF13 BICD1 DPYD MAN1B1 SOWAHA GTF2B GRN MRC2 YPEL5 ISLR2 HS2ST1 DYRK1B PLCD4 INAFM2 HDAC9
ETS2 HHIPL2 DAPK3 APLP1 P2RX6 MYO9A SMAD6 SLC27A6 CTSO FAM114A1 NUDT18 GNAS NYAP1 RNF24 MTM1 PLEKHM3 ZFAND5 GJA4 CALD1 ACD ENDOU MEF2D ITGB7 DCAF8 PPP2R5B
SMPD1 MVB12B XIAP PCDH8 C3orf80 GPATCH2L DLX1 NCDN TRAF3 IQSEC1 SCARF2 STS SGK1 KCTD12 NBR1 RORA IPO13 ATOSA TBX2 KDM6B CERS1 ARRDC3 WDFY2 ALK RASL10A
LMO1 CTIF ZSCAN20 CABIN1 AMBN PRKD1 DLGAP4 ITGAV CES4A CPNE5 PITPNC1 CCDC9B NCAN CD58 ATP2B3 METAP1 UAP1L1 PRPF40B BAMBI AKAP5 OAF TRIM17 CEP112 TBCK YPEL3
NTN5 CCDC74A MYLIP CYP19A1 GRAP MLLT11 ATOSB LZTR1 FRRS1 RRAGD KDM5B MLLT1 RSRP1 TERF2IP ABR KIAA0040 SNAI2 P4HA2 LEFTY1 TCP11L2 ABCA6 GALNT1 NRP1 CD276 ANKRD44
ARSA CASZ1 MFSD1 FLCN PTGES3L-AARSD1 ISLR CAV2 B3GNT2 CHAMP1 SFTPA2 KLHL28 ATP6V0E1 RIIAD1 B4GALNT3 NUCB1 ACADVL PLA2G4C COL4A5 BIN3 ADCY7 PNRC1 DGLUCY H2BC14 POFUT2 TSKU
NECTIN3 RAB44 PFKFB2 AJM1 GPER1 CCDC159 ABCA2 HSPB8 ADCY5 ATP6AP2 BCL9L AZIN2 ADAMTS10 RHBDD2 STAT2 OAZ2 TAC4 PAQR6 SSTR2 PURB NRTN NISCH CLEC4A PNKD ABTB1
KDM7A TMEM175 HBP1 C14orf132 MYCBPAP SAMD11 FAM156B ELOF1 CEMIP SNRNP70 LCP2 SCARB2 TP53INP2 MEF2C ID1 TNS1 NFAM1 ANKMY2 SECISBP2L PCDH10 CX3CR1 TPST1 CTDSP1 PITX3 TTLL3
WBP1 UNC13D YIPF4 GFAP TNIK PLEKHM1 NOTCH2 BSDC1 SHANK2 AQP4 VPS26B ATG9A RNF103 PRKCA TPRG1 TPM1 RNASEL MEIS3 CAPN3 GRAMD4 SIPA1L1 NAPSA MBD5 ITPR1 CYP27C1
NDUFA11 DUSP3 ABCD1 EML3 ELFN1 SNX19 RARA BCL2A1 SLC7A4 GSTM2 PRRT2 GREM2 IGFBP5 KREMEN1 ACOT8 SPATS2L C5orf15 DDX5 ATP1A4 ZSWIM2 ANGPTL4 LGALS7B CALCOCO1 IQCE DKK3
TUB PLEKHN1 CARMIL2 ANGPTL1 BLTP3B CPEB4 PCDHB12 ATP6V0D1 KLHL5 MPRIP SERPINE2 FGFBP2 OTOG BCAS3 RAPGEF3 ASTL SPATA20 JAK2 TRADD RBM43 H3C7 GPR4 TAF7 TOGARAM1 EIF2B2
ATOH8 DACT3 PHYKPL GALC IL19 CELF3 CIMAP1C EFNB1 NAP1L5 TSPOAP1 DHH HEXA ING4 NOX3 CD44 FABP4 LAMP5 ORAI3 NAV2 TNKS TRPM5 GYS1 GRIN2D TSPAN11 PCDHB3
PCDHB13 FZD1 HCN2 SDF4 HSPG2 CACNG7 EGLN3 PITPNM3 SPON1 UBE2QL1 UBE2H CIBAR2 VTA1 TRNP1 PBXIP1 TOM1 ZZEF1 MXRA8 KIF26B JMY CFAP53 PLEKHG2 SNX30 STBD1 AHDC1
TRPV4 JHY CHRNA9 SH3TC1 ARMCX6 GARIN1B ASB6 ACE COL1A2 RETREG2 CBFB TM2D1 PTPRG COL4A1 TMEM132E ROM1 PRR32 CCKAR CCDC158 LRRC75B HAPLN2 MAPRE3 TSPAN9 PTPN12 PHLDB1
ACOXL DOP1A RNF145 SSBP3 PLPPR3 GLG1 GORASP1 ANKZF1 INSC AHR TMEM119 CTSF SPACA9 SMPDL3B DNAI1 KCNC3 STOML1 STK4 CREBRF ZNF106 PRRX2 VPS8 MEGF9 CHMP1B GM2A
FZD5 HRH3 ATP6V1A KLHDC8B SLC26A11 GDNF TBC1D17 RAPGEF2 SYNJ1 HABP4 EMP1 FGFR3 FOXC1 NXPH3 PPP1R3B DYRK3 HEY1 TAX1BP1 LYSMD3 SLC16A9 LGALS12 TIMP3 CLDN16 A2M STRA6
ZNF75D IL21R PRICKLE2 GLIS1 PRKAR1A PTPRS ZNF831 CACNG8 KIFAP3 BMPR2 CDON ETV3 IRGQ STIM1 SCPEP1 RAI2 SEL1L TMEM87B FSCN2 NR3C1 CMPK2 SIDT2 TTC23 SNED1 SCUBE3
PKD1 P2RY1 GABARAPL2 GAS2L1 PLXND1 CLCN4 TJP2 IL5RA ANKH SLC39A2 HFE PPFIA4 MBOAT2 DNAAF11 COL1A1 PTPRU KLHL24 BMF SMURF2 CLCN7 PTHLH ACP5 NOTUM COL4A6 AP1G2
BRD10 IL6ST ENAH DUSP7 RRAGB SYNE1 AGO4 SLC35E1 MEDAG COL6A2 IFT80 CERK ZDHHC1 TBC1D10A EPPK1 PROC ULK1 COL9A2 WIPI1 PCDHB10 CLIP3 SH2B1 PROS1 ITM2B ARHGEF4
SEPTIN5 LMTK3 ZER1 CCDC74B SRSF12 SP7 DIO2 ID3 B3GNT9 INPP5K TANK KLHDC10 HAPLN4 USP20 PCDHGA1 TCF7L2 SGSM1 KLF7 FBXL8 BTBD7 CRIP2 NFKBIA PTH1R ANKRD50 CBX7
PERM1 DGKB ARMCX3 KAT7 CYP17A1 TNS2 MEF2A FAT1 INO80B ZFPM1 LTK TAGLN TOLLIP LARP6 LMNB2 HOXC6 PPM1F C6orf89 VMAC PAX9 TMEM59 BIRC2 GPR107 B4GALT1 CTBS
CYLD TMEM127 ABCA1 GSE1 HSF4 LRRTM4 PLEKHA6 PEAR1 NSG2 PRDM6 IL34 KLHL30 FANK1 TSPYL1 CHD6 HOXC13 PKP1 ARPC4-TTLL3 TRPC7 SYNGR4 OSTF1 DYNC1LI2 STON1 PWWP3A BBS12
VPS13D MIA3 ANKRD63 EXOC3L1 CNTN2 TTC21A TOM1L2 WNK2 GET1-SH3BGR STK11 PXK FAM89A NFATC1 PIK3IP1 C18orf32 CTSK SKIL KCNMB1 SYNDIG1 SMAD9 AK1 LGMN RBMS3 FOXK1 PMEPA1
SELENBP1 FURIN OTOF DNAL4 IL11RA OSGIN2 C1QTNF8 ALPK2 NFIX SMAD7 EGR3 GOLGB1 HMG20B MSX1 PIGQ CTSB TSPAN31 RGPD6 CAMK2D UBTF HOMER2 FN1 TNFSF4 ID2 SERINC3
GATA2 DRC4 FOLR2 LYRM9 SLC16A4 USH1C ZSWIM8 NGFR CAPN5 DALRD3 TCEAL8 DAPL1 SKI ATP7A NFE2L1 FHIP2B PIKFYVE ELOVL3 COL24A1 GARRE1 SERPINA1 TBC1D19 TRPM4 SUPT7L NPAS1
AKAP6 KAZALD1 APOE WDR19 PTGES FKBP1B PALMD PLPPR2 SOS2 LAMP2 IER5L SAV1 CXXC5 PEDS1 C1QL1 MAFB ATP6AP1 C11orf21 GJA5 NSMF FCRLB CFAP96 ANKRD12 CSAD AHCYL2
BAHCC1 ITFG1 FAXDC2 MED13L SLU7 CASQ1 SLAIN2 PCNX1 SMIM32 C1QTNF12 NPTN ARHGAP31 KLF4 ARID4A KLF10 ARID5B CPNE9 SHANK1 KMT2E GAA SNX21 PRXL2C ZNF597 KLHL17 KDM3A
HERC3 RBM47 DLX2 GNPTG MATCAP1 PLEC PLA2G6 ACTBL2 TSPAN32 ADAMTS13 GNG8 ICAM5 FBXL20 DHRS7 PCDHB9 SNAI1 CASTOR1 EFEMP2 PGF ITIH4 ATP2B4 SLC38A1 EHD2 CLIC3 KIRREL1
IFFO2 EFHD1 LDLRAD4 ZBTB4 HOXC9

Down-regulated or lower (1307):
AATF, ABCB10, ABHD15, ABHD17B, ABHD3, ABL1, ACBD7, ACOD1, ACTL6A, ADA, ADAM12, ADAM15, ADSL, AFAP1L1, AGA, AGFG1, AGK, AGO2, AHCY, AIF1L, AIMP2, AIRIM, AJUBA, AKAP1, AKAP7,
AKIRIN2, AKR1B1, ALDH1B1, ALDH5A1, ALDH7A1, ALYREF, AMIGO1, ANAPC1, ANK1, ANKRD9, ANLN, ANP32A, ANP32B, ANP32E, AP1S3, APEX1, APOBEC3B, APRT, ARC, ARHGAP11A, ARHGAP20, ARHGEF2, ARHGEF37, ARHGEF39, ARHGEF7,
ARL4C, ARL6IP1, ARL6IP6, ARMC6, ARMCX5-GPRASP2, ARRB2, ASF1B, ASIC1, ASPM, ASRGL1, ATAD2, ATAD3A, ATAD5, ATF5, ATIC, ATL2, ATP10A, ATP5F1A, ATP5MC1, ATP6V0A2, ATP6V0E2, ATPAF1, ATXN2L, AUNIP, AURKA,
AURKB, AVEN, B3GALNT2, B3GNT5, B3GNT7, B4GALNT1, B4GALT2, BAG1, BARD1, BCL2, BCL7B, BDH1, BEND7, BIRC5, BLM, BLTP3A, BMX, BRCA1, BRCC3, BRI3BP, BRIP1, BRIX1, BTF3L4, BTG3, BTN3A3,
BUB1, BUB1B, C10orf90, C17orf58, C17orf78, C1QBP, C21orf58, C2CD4C, C4orf46, C5orf34, C6orf118, CACYBP, CALM2, CALM3, CAMK1, CAMSAP1, CAND2, CARD10, CBX5, CCDC112, CCDC134, CCDC138, CCDC15, CCDC150, CCDC18,
CCDC34, CCN4, CCNA2, CCNB1, CCNB2, CCNE2, CCNF, CCP110, CCSER1, CCT3, CCT4, CCT5, CCT6A, CCT7, CD200, CD320, CDC20, CDC25A, CDC25C, CDC45, CDC6, CDC7, CDCA2, CDCA3, CDCA4,
CDCA5, CDCA7, CDCA7L, CDCA8, CDHR1, CDK1, CDKN3, CDR2, CDT1, CEBPA, CEBPG, CELSR2, CENPA, CENPE, CENPF, CENPH, CENPI, CENPK, CENPL, CENPM, CENPN, CENPO, CENPQ, CENPU, CENPV,
CENPW, CEP128, CEP135, CEP152, CEP192, CEP295, CEP72, CEP76, CEP85, CGREF1, CHAC2, CHAF1A, CHAF1B, CHCHD2, CHCHD3, CHD1, CHD7, CHDH, CHEK2, CHML, CHST11, CHST6, CHST7, CHTF18, CIP2A,
CIZ1, CKAP2L, CKAP5, CKS1B, CKS2, CLDN23, CLN6, CLSPN, CLUH, CMSS1, CNKSR3, CNNM3, CNOT10, CNOT9, COA7, COASY, COBL, COL4A4, COL9A1, COPS3, COQ2, COX5A, COX7C, CPNE2, CPNE7,
CPOX, CPSF3, CPSF4, CPSF6, CREB5, CRYBB1, CSE1L, CSTF3, CTC1, CTDSPL, CTPS1, CXADR, CYB5B, CYCS, CYFIP1, CYFIP2, DARS2, DAZAP1, DBF4, DBF4B, DBI, DCAF1, DCAF15, DCLRE1A, DCLRE1B,
DCP2, DCTPP1, DDAH1, DDIAS, DDX1, DDX11, DDX20, DDX39B, DDX3X, DEK, DENND2D, DEPDC1, DEPDC1B, DERPC, DGKG, DHCR24, DHCR7, DHDDS, DHFR, DHODH, DHRS13, DHX15, DHX33, DHX9, DIAPH3,
DIP2B, DKC1, DLGAP3, DLGAP5, DMAP1, DMRT1, DNA2, DNAAF2, DNAAF5, DNAH9, DNAJC5, DNMT1, DONSON, DPF3, DPH2, DPP3, DRC11, DSCAM, DSCC1, DSN1, DTD1, DTL, DTYMK, DUS3L, DUSP16,
DUT, DYNC2I2, E2F2, E2F7, EBNA1BP2, ECI1, ECI2, ECPAS, ECSIT, ECT2, EEF1B2, EEF1E1, EEF2K, EEF2KMT, EHMT2, EIF2S2, EIF3C, EIF3CL, EIF3M, EIF4A1, EIF4A3, EIF4E3, EIF5, EIF5AL1, ELAVL1,
EME1, EML4, EPOP, EPRS1, ERCC1, ERCC6L, ERGIC1, ERH, ERI2, ESCO2, ESPL1, ETV4, EXO1, EXOC6, EXOSC10, EXOSC2, EXOSC3, EXOSC8, EXOSC9, EZH2, EZR, F2RL3, FADS2, FAF1, FAM111A,
FAM111B, FAM131B, FAM161A, FAM168B, FAM221A, FANCA, FANCB, FANCC, FANCD2, FANCG, FANCI, FANCM, FARSA, FARSB, FASN, FAT3, FBL, FBLN7, FBXO43, FBXO5, FDPS, FEN1, FGFBP3, FIRRM, FKBP3,
FKBP5, FLOT2, FMNL3, FOXM1, FSD1, FUBP1, FUS, GABPB1, GALE, GALNT15, GAMT, GART, GAS2L3, GATAD2A, GBX2, GCAT, GCSH, GDPD2, GEMIN4, GEMIN5, GEN1, GGCT, GGH, GINS1, GINS2,
GINS3, GINS4, GJA3, GK, GKAP1, GLDC, GLIS2, GLRX5, GLUL, GMNN, GMPS, GNG4, GNL3, GOLM1, GOT2, GPATCH4, GPD2, GPHN, GPM6A, GPRASP1, GPSM2, GRIK1, GRK6, GRPEL2, GRWD1,
GSTP1, GTPBP1, GTPBP8, GTSE1, GXYLT1, GYG1, H2AC11, H2AC20, H2AX, H2AZ1, H3C7, HAP1, HASPIN, HAUS1, HAUS4, HAUS5, HAUS8, HBQ1, HCFC1, HDHD5, HEATR3, HELLS, HINT1, HINT2, HIP1,
HIPK2, HIRIP3, HJURP, HMBS, HMGA1, HMGB2, HMGB3, HMGCS1, HMGN2, HMGXB4, HMMR, HNRNPA1, HNRNPA1L3, HNRNPA2B1, HNRNPAB, HNRNPD, HNRNPDL, HNRNPH1, HNRNPK, HNRNPL, HNRNPM, HNRNPR, HNRNPU, HNRNPUL1, HOMER1,
HRAS, HROB, HSD17B7, HSP90AA1, HSPA4L, HSPBP1, HSPD1, HYCC1, IARS1, IER5, IFRD1, ILF2, ILF3, IMMT, IMP4, IMPDH2, INCENP, ING3, ING5, INKA2, INSYN2A, IQGAP2, IRAK1, ISOC1, ITGB8,
ITPRIPL1, JPT1, JPT2, KARS1, KATNB1, KBTBD11, KBTBD8, KCNAB3, KCNIP1, KCNJ16, KCNJ2, KDM1A, KDM3B, KHDRBS1, KHK, KHSRP, KIAA0319, KIAA0586, KIF11, KIF14, KIF15, KIF18A, KIF18B, KIF1A, KIF20A,
KIF22, KIF23, KIF24, KIF2A, KIF2C, KIF4A, KIFC1, KLHL23, KLHL25, KNL1, KNOP1, KNSTRN, KNTC1, KPNA2, KPNB1, KRI1, KY, L2HGDH, LAMA4, LAMP3, LARGE2, LARP1B, LARS1, LBR, LDLR,
LDLRAD3, LHFPL1, LIN52, LIN54, LIN9, LMBR1, LMNB1, LMNB2, LOC102724560, LRIF1, LRIG1, LRIT2, LRR1, LRRC59, LRRC75A, LSM3, LSM4, LSM5, LSM7, LYAR, LYRM1, LYSMD2, MACIR, MACROH2A1, MAD2L1,
MAGOHB, MAMLD1, MANSC1, MAOB, MAP2K1, MAP4K4, MAPKAPK3, MARS2, MASTL, MAT2A, MATCAP2, MCM10, MCM3, MCM4, MCM5, MCM6, MCM7, MCM8, MCM9, MDC1, MDH2, MDM2, MED22, MED30, MELK,
METTL21A, METTL26, METTL2A, METTL2B, METTL3, MGAT4A, MGME1, MICOS10, MIS18A, MIS18BP1, MKI67, MLST8, MMAB, MMP1, MMS22L, MND1, MPHOSPH6, MPST, MPV17L, MRE11, MRM2, MROH2A, MRPL1, MRPL11, MRPL12,
MRPL13, MRPL23, MRPL3, MRPL37, MRPL39, MRPL4, MRPL58, MRPS17, MRPS18A, MRPS27, MRPS7, MRPS9, MRTO4, MSH2, MSH5, MSH6, MSI1, MSI2, MT1X, MT2A, MTARC1, MTCH2, MTCL1, MTFR2, MTHFD1,
MTHFD1L, MTHFD2L, MTMR1, MTMR12, MVD, MVK, MYBL2, MYC, MYEF2, MYH7, MYO19, MYORG, MZT1, MZT2A, MZT2B, NABP2, NAE1, NANOS1, NARS2, NASP, NAT10, NCAPD2, NCAPG, NCAPG2, NCAPH,
NCAPH2, NCKIPSD, NCOA3, NCOR2, NDC1, NDC80, NDUFA6, NDUFAB1, NEDD1, NEK2, NELFA, NEMP1, NETO2, NEURL1B, NFATC3, NHEJ1, NHP2, NIFK, NKAIN1, NME1, NME2, NME4, NOC2L, NOCT, NOL11,
NOL12, NONO, NOP14, NOP56, NOP58, NOPCHAP1, NOVA2, NPM1, NRARP, NRF1, NSD2, NT5C3A, NT5DC2, NTHL1, NUAK2, NUBP2, NUCKS1, NUDC, NUDT1, NUDT15, NUDT21, NUF2, NUP107, NUP155, NUP160,
NUP188, NUP205, NUP210, NUP35, NUP50, NUP54, NUP62, NUP85, NUP88, NUP93, NUSAP1, OAS3, ODF2, OIP5, OLA1, OLIG1, OLIG2, ORC6, OSBP2, OTUD3, P2RX5, PABPC4, PAFAH1B3, PAICS, PALM2AKAP2,
PALS2, PARP1, PARP12, PAX6, PBK, PCBD1, PCBD2, PCDH17, PCDHB11, PCLAF, PCNA, PDCD5, PDE7A, PDF, PDIA6, PDZD2, PFAS, PGAM5, PHB1, PHF10, PHF19, PHGDH, PHIP, PHKA1, PHKB,
PHPT1, PI4K2B, PIF1, PIGW, PIM2, PIMREG, PINX1, PIPOX, PIR, PKMYT1, PKN1, PKN2, PKN3, PLCE1, PLD5, PLIN5, PLK1, PLK4, PLLP, PLPBP, PLPP3, PM20D2, PMEPA1, PMF1-BGLAP, PMVK,
PNMA2, PNMA8A, PNN, PNPT1, POC1A, POLA1, POLA2, POLD1, POLD2, POLD3, POLE, POLE2, POLE3, POLK, POLR1A, POLR1B, POLR1E, POLR1G, POLR2D, POLR3E, POLR3K, POP7, POTEF, PPA2, PPIA,
PPIL1, PPM1G, PPP5C, PQBP1, PRC1, PRDM12, PRDX1, PRDX2, PRELID1, PRELID3A, PRIM1, PRIM2, PRKAA2, PRKX, PRMT1, PRMT5, PRMT6, PROM1, PRPF19, PRPF4, PRPS1L1, PRPS2, PRR11, PRR18, PRR36,
PRRT4, PSAT1, PSMA3, PSMB2, PSMB4, PSMB6, PSMC1, PSMC3, PSMC3IP, PSMC4, PSMC5, PSMD11, PSMD3, PSME1, PSMG1, PSRC1, PTBP1, PTGES2, PTMA, PTPRZ1, PTTG1, PUDP, PUM3, PUS1, PUS7,
PVR, PXDN, PXMP2, PYGB, RAB33A, RAB33B, RAB6D, RAB8A, RAB8B, RABEPK, RACGAP1, RACK1, RAD18, RAD51, RAD51AP1, RAD54L, RAI1, RALGAPA2, RAN, RANBP1, RANGAP1, RASGRP1, RAVER1, RBBP7, RBBP8,
RBFA, RBL1, RBM14-RBM4, RBM25, RBM28, RBM3, RBM38, RBMX, RBPMS2, RCC1, RCC2, RCL1, RCOR1, RECQL4, REEP2, REXO5, RFC2, RFC3, RFC4, RFC5, RFLNB, RFWD3, RGS14, RGS6, RHNO1,
RHOC, RHPN2, RMI1, RMI2, RNASEH2A, RNF138, RNF19A, RNFT2, RNPS1, RPA3, RPIA, RPL10A, RPL11, RPL12, RPL13A, RPL14, RPL15, RPL17-C18orf32, RPL18, RPL18A, RPL19, RPL23A, RPL27, RPL28, RPL29,
RPL3, RPL32, RPL35, RPL36, RPL36A, RPL36A-HNRNPH2, RPL37, RPL39, RPL4, RPL7, RPL7A, RPRML, RPS11, RPS14, RPS15, RPS15A, RPS16, RPS17, RPS19, RPS2, RPS21, RPS23, RPS28, RPS5, RPS6KA1,
RPS7, RPS8, RPS9, RPSA, RRM1, RRM2, RRP1B, RRP9, RRS1, RSL1D1, RSL24D1, RTCB, RTKN2, RTN3, RTRAF, RUMY1, RUMY2, RUMY3, RUMY4, RUVBL1, RUVBL2, SAC3D1, SACK1D, SAE1, SAFB,
SAP130, SASS6, SCCPDH, SCLY, SCML2, SEH1L, SEPHS1, SEPTIN7, SEPTIN9, SERBP1, SERINC5, SERP1, SERPINF1, SERPINI2, SET, SF1, SF3A2, SF3A3, SF3B3, SFMBT1, SFXN2, SGF29, SGO1, SGO2, SH3D19,
SH3KBP1, SHCBP1, SHMT1, SHROOM3, SIVA1, SKA1, SLBP, SLC15A2, SLC19A1, SLC1A1, SLC25A10, SLC25A13, SLC25A15, SLC25A19, SLC25A21, SLC25A4, SLC25A5, SLC25A6, SLC29A1, SLC29A2, SLC37A4, SLC38A1, SLC47A1, SLC5A6, SLC6A11,
SLC7A6, SLCO4A1, SLF1, SLIRP, SLIT3, SLX9, SMARCA4, SMARCC1, SMC1A, SMCHD1, SMKR1, SNRNP25, SNRNP40, SNRPA, SNRPB, SNRPD2, SNRPE, SNRPF, SNRPG, SOAT2, SORD, SOX2, SOX21, SOX3, SOX7,
SPAG1, SPAG5, SPATA6, SPC24, SPC25, SPDL1, SPOUT1, SPTBN2, SREBF2, SRGAP2, SRI, SRMS, SRRT, SRSF1, SRSF10, SRSF2, SRSF3, SRSF7, SSBP1, SSRP1, SSX2IP, STAT5B, STIL, STK33, STK39,
STMN1, STOX1, SUPT16H, SUV39H1, SUV39H2, SUZ12, SYNCRIP, TACC2, TACC3, TADA2A, TAF15, TALDO1, TANGO6, TANK, TARDBP, TCERG1, TCF19, TCHP, TCOF1, TEDC1, TEDC2, TERT, TESC, TEX10, TEX19,
TEX30, TFAP4, TGFBR3, TGIF1, THAP10, THG1L, THOC6, THOC7, THOP1, TICRR, TIGD3, TIMCC, TIMELESS, TIMM10, TIMM44, TIMM8A, TIPE1, TIPIN, TK1, TKT, TLCD1, TLK1, TM7SF2, TMC7, TMEM106C,
TMEM170B, TMEM177, TMEM179, TMEM201, TMEM51, TMEM62, TMEM97, TMPO, TMPRSS4, TOE1, TOM1L1, TOMM40, TOMM5, TONSL, TOP2A, TOP3A, TOP6BL, TOPBP1, TP53, TP53I13, TPGS2, TPX2, TRA2B, TRAF4, TRAIP,
TRAM2, TRAP1, TRIB3, TRIM28, TRIM48, TRIM69, TRIO, TRIP13, TRMT2B, TRMT6, TRMU, TROAP, TSEN54, TSGA10, TSR1, TSTD1, TTC13, TTF2, TTK, TTLL12, TTYH1, TUBA1B, TUBA4A, TUBB, TUBB4A,
TUBB4B, TUBG1, TUBGCP4, TXLNG, TXNL4A, TYMS, U2AF1, UBA52, UBASH3B, UBE2C, UBE2D2, UBE2I, UBE2S, UBE2T, UBIAD1, UBQLN4, UBR7, UBXN2B, UCK2, UFD1, UGDH, UHRF1, UPF3B, UPP1, UQCC2,
UQCRC1, UQCRH, URB2, USP1, USP13, USP18, USP32, USP37, USP48, UTP18, UTP20, UTP4, UXT, VDAC3, VEZF1, VRK1, VXN, WARS2, WDHD1, WDR12, WDR18, WDR4, WDR43, WDR5, WDR54,
WDR62, WDR76, WDR77, WDR90, WIPF3, WRAP53, WSCD1, WWC1, XPO5, XPO6, XRCC3, XRCC6, YBX1, YEATS4, YWHAE, YWHAQ, ZBTB16, ZDHHC13, ZDHHC18, ZGRF1, ZMAT1, ZMYND19, ZNF100, ZNF101, ZNF121,
ZNF195, ZNF219, ZNF253, ZNF273, ZNF286A, ZNF367, ZNF43, ZNF473, ZNF480, ZNF488, ZNF519, ZNF530, ZNF620, ZNF678, ZNF681, ZNF710, ZNF714, ZNF724, ZNF726, ZNF730, ZNF799, ZNF829, ZNF83, ZNF835, ZNF85,
ZNF888, ZNF90, ZNF93, ZNRF3, ZWILCH, ZWINT, ZYX
